# DDX42

Organism: Homo sapiens
Source: CM4AI KOLF21J CRISPRi Gene Perturbation Atlas, Harmonizome

Up-regulated genes (241):
ACP2, ACTRT3, ADCY10, ADGRA1, AKAP1, ANGPT4, ANKRD44, AOC3, AP2S1, ARC, ASGR2, ATP13A1, ATP6V0A2, B3GNT3, B3GNT6, BHLHE40, BID, BRCC3, BRF1, BTLA, C11orf98, C1orf141, C1QL3, C2CD4A, C2orf66,
C2orf69, C5AR2, C8orf89, CA1, CABP4, CAPG, CATSPER3, CCDC152, CCDC87, CCN4, CCNB3, CD300LF, CDKN2A, CELA2A, CELF6, CFAP53, CFAP99, CHADL, CHCHD2, CHRNG, CLCNKB, CLEC4D, CLEC4G, CLRN1, CNP,
COXFA4L2, CPHXL, CRYBB3, CRYGA, CXCL2, CXCR3, CXCR6, CYB561, CYP4A22, CYSLTR1, DDX31, DDX47, DENND5B, DES, DNAJC11, DNASE1L2, DOK7, DRD2, DSG1, DUS4L, DYNLT2B, EGR2, EGR3, EPGN, ERAP2,
ERICH6, ERVH48-1, ERVK3-1, EVI2A, EWSR1, FAM135B, FAM171A2, FAM53C, FBXL7, FMO3, FOLR1, FPR1, FRS3, FUT6, FXYD2, GBA3, GDNF, GFAP, GJA5, GNG8, GNPTG, GPR179, GPR52, GPR75, GPR83,
HAMP, HERC5, HHEX, HHIP, HNRNPUL1, HOXB3, HSD17B10, HTRA3, HYKK, IDH3G, IER2, IGSF8, IL16, IL2RB, IL40, INSL3, IRAG2, IRX4, ITGB1BP1, JAM3, KCNA2, KLF2, KLK15, KNL1, LACTBL1,
LAT2, LHX6, LRCH4, LRRC24, LYSMD3, MAPK8IP2, MAPKAPK2, MC1R, MED25, MINDY4B, MTTP, MYLK2, MYOM3, NBR1, NCBP2L, NDP, NICN1, NLRP14, NLRP7, NME3, NMUR2, NOTCH2NLR, NPIPB15, NRAP, ODF1,
OR56B1, P2RX2, PABPC1L2A, PANX3, PASD1, PAX3, PCDHAC2, PCDHB6, PDCD1LG2, PDYN, PDZD9, PEAK3, PKDREJ, POTEJ, PPARGC1A, PPIL6, PRH1, PRPF31, PRR22, PRR23A, PRR4, PRXL2B, PSTPIP1, PTGR3, PTGS2,
RABGGTB, RBPJ, REM2, RERGL, RHCE, RHCG, RHOV, RNF227, RNF43, ROPN1, RPA2, S100A14, SATB2, SCN3B, SCYL2, SDR16C5, SEPTIN5, SERPINB3, SH3PXD2A, SLC28A2, SLC38A8, SLC46A3, SLC75A1, SLC9A3, SLITRK1,
SLITRK6, SOX10, SP7, SPACDR, SPINK14, SPINK2, SSMEM1, STING1, SYNJ2BP, SYT15B, TEX48, TFPI, TGM3, TGM7, TLE4, TMEM120A, TMEM161A, TMEM176A, TMEM184A, TMEM213, TMEM81, TNFSF10, TPTE2, TRPV3, TRPV5,
TTC9B, UGT2B4, USP32, VAMP1, VAX1, VRK3, VWA7, WTAP, ZBED6, ZMYND10, ZNF101, ZNF121, ZNF135, ZNF461, ZNF784, ZNF860
